AD-19-GH34_0.01uM
Homo sapiens, Harmonizome dataset NIBR DRUG-seq U2OS MoA Box Gene Expression Profiles

Dose=0.01uM, Gsk-lsd1, KDM1A/B targeting KDM1A (Novartis, 71522234)

Link: https://pubchem.ncbi.nlm.nih.gov/compound/71522234
Set type: drug perturbation
Association: gene-drug perturbation associations by differential expression of gene following drug perturbation
Measurement: gene expression by RNA-seq

Increased expression (36):
TMEM258 RPL35 FAU BOLA2B RPL36 S100A6 LGALS1 RPLP2 UXT COX6A1 RPL30 SSR4 ATP5MF RPS16 MT2A NDUFS4 UBC RPS7 NDUFB9 TSTD1 NME1 RPS19 S100A2 EIF3K PFDN2
C12orf57 PFDN5 RPL34 RPL28 NDUFA2 SNU13 RPS26 MRPL52 MRPL41 GSTO1 PSMB6

Decreased expression (1):
- NFKBIA (NFKB inhibitor alpha)
